CRCGN011_HEPG2_24H:J24
Homo sapiens, Harmonizome dataset Carcinogenome Chemical Perturbation Carcinogenicity Signatures

n-(9h-fluoren-2-yl)-2,2,2-trifluoroacetamide 0.63 um perturbation at 24 h in HEPG2 (Carcinogenome)

Set type: small molecule perturbation
Association: gene-small molecule perturbation associations by differential expression of gene following small molecule perturbation
Measurement: gene expression by L1000 assay

Increased expression (21):
NUDT9, PPARG, NMU, AMDHD2, MAP7, TIAM1, CYCS, ZNF589, SSBP2, BAMBI, ADH5, MIS18A, ABCG2, TFRC, NR1H2, DOLPP1, RALGDS, UGDH, FASTKD5, MAPKAPK5, VPS28

Decreased expression (39):
- CD320 (CD320 molecule)
- ST6GALNAC2 (ST6 N-acetylgalactosaminide alpha-2,6-sialyltransferase 2)
- PSMB8 (proteasome 20S subunit beta 8)
- LDHD (lactate dehydrogenase D)
- CDKN1B (cyclin dependent kinase inhibitor 1B)
- PPP2R5E (protein phosphatase 2 regulatory subunit B'epsilon)
- SLC5A6 (solute carrier family 5 member 6)
- HMG20B (high mobility group 20B)
- TRAP1 (TNF receptor associated protein 1)
- G3BP1 (G3BP stress granule assembly factor 1)
- VDAC1 (voltage dependent anion channel 1)
- IPO13 (importin 13)
- DNAJA3 (DnaJ heat shock protein family (Hsp40) member A3)
- GNAS (GNAS complex locus)
- TLE1 (TLE family member 1, transcriptional corepressor)
- HEATR1 (HEAT repeat containing 1)
- FABP5 (fatty acid binding protein 5)
- CCNB2 (cyclin B2)
- SESN1 (sestrin 1)
- SNX11 (sorting nexin 11)
- GDF15 (growth differentiation factor 15)
- FIS1 (fission, mitochondrial 1)
- ACADVL (acyl-CoA dehydrogenase very long chain)
- ITGB1BP1 (integrin subunit beta 1 binding protein 1)
- AZGP1 (alpha-2-glycoprotein 1, zinc-binding)
- APBB3 (amyloid beta precursor protein binding family B member 3)
- SLC35F2 (solute carrier family 35 member F2)
- TLCD3A (TLC domain containing 3A)
- MAPK13 (mitogen-activated protein kinase 13)
- DNAJC15 (DnaJ heat shock protein family (Hsp40) member C15)
- RPAP2 (RNA polymerase II associated protein 2)
- CYP39A1 (cytochrome P450 family 39 subfamily A member 1)
- IL7R (interleukin 7 receptor)
- ERBB2 (erb-b2 receptor tyrosine kinase 2)
- SPDL1 (spindle apparatus coiled-coil protein 1)
- ZNF76 (zinc finger protein 76)
- SGPP2 (sphingosine-1-phosphate phosphatase 2)
- LOC128966622 (putative protein N-methyltransferase FAM86B2)
- RIPOR2 (RHO family interacting cell polarization regulator 2)
